NTRK1 CPC002 HCC515 6H:BRD-K04146668-001-01-3:10
Homo sapiens, KEA3, L1000FWD kinase drug targets library

Content: genes that change under drugs that target the kinase (L1000)

Genes (419):
AASDHPPT, ABCA8, ACADM, ACKR3, ACLY, ACOT13, ACVR1B, ADA2, ADD3, AGT, AGTR1, AIF1, AKR1B1, AKR1C1, AKR1C2, AKR1C3, ALDH1A1, ALDH3A2, ALOX5AP, AMIGO2, ANPEP, ANXA6, APLP2, APOLD1, ARHGAP29,
ASCL1, ASS1, ATF4, ATP9A, B4GALT1, BASP1, BCL2A1, BEX4, BID, BPHL, BZW2, C1QB, C1QBP, C3, C4BPA, CA12, CADM1, CCL4, CCL5, CCNG2, CCR2, CD14, CD200, CD24, CD300A,
CD55, CD58, CD74, CD8A, CD9, CDC25B, CDH11, CDKN1B, CDKN1C, CEACAM1, CEACAM8, CELF2, CHAC1, CHI3L1, CHMP4A, CIT, CLC, CLDN18, CNN1, COL11A1, COL1A1, COL6A1, COPA, CPA3, CPB1,
CPS1, CPVL, CREM, CRISP3, CSTB, CTSW, CX3CL1, CX3CR1, CXADR, CXCL12, CXCL13, CXCL8, CXCR4, CYP1B1, CYP2A6, DDIT4, DDX10, DDX17, DDX3Y, DEFA4, DHRS11, DIO2, DIRAS3, DIXDC1, DLC1,
DMD, DNAJA1, DNAJB9, DPT, DSP, DUSP2, EDNRB, EFR3A, EFS, EGR3, EMP1, ENC1, ENPP1, ENTPD3, EPHB4, EPN2, ERMP1, ETV1, EXOC7, EXOSC4, FAM30A, FBLN1, FBN1, FCER1G, FEZ1,
FGF13, FGFR1, FHL1, FLRT2, FOLR1, FOSB, FOXF2, FOXG1, FOXO1, FUT8, FZD5, FZD6, G6PD, GAPDH, GART, GATA3, GCA, GCG, GJA1, GLUD2, GMCL1, GMNN, GNAQ, GNAS, GOLIM4,
GOLPH3, GPD1L, GPRC5A, GPX4, GYG1, GZMH, GZMK, H1-0, H1-10, H1-2, HACD1, HAMP, HEATR1, HERPUD1, HIPK2, HLA-DPA1, HLA-DQA1, HLA-DQB1, HLA-DQB2, HMGB3, HMGCS1, HMGCS2, HOPX, HOXA5, HSP90B1,
HSPA13, HSPA1A, HTATIP2, ID2, ID4, IFI27, IFIT1, IGHM, IGL, IL6ST, INHBB, ITGA5, ITGAM, ITGB2, ITGB5, ITGBL1, JMJD6, KCNJ2, KDELR3, KDM5D, KPNA3, KRT17, KRT19, KRT20, KRT6B,
KRT7, LAMA5, LAMP3, LAPTM4B, LAPTM5, LAT2, LEFTY1, LMNA, LMO4, LOXL1, LPIN1, LRRC17, LST1, LXN, LY6D, LYRM4, MALL, MAN1C1, MANF, MCAM, MDK, MED21, MEF2C, MFAP4, MICAL1,
MMP10, MMP8, MMP9, MREG, MSLN, MTRR, MUC16, MUC5B, MXRA7, MYH11, MYOF, MZB1, N4BP2L2, NAMPT, NCK1, NDRG1, NDRG2, NEAT1, NFE2L2, NGRN, NKG7, NKX3-1, NMB, NMNAT2, NNMT,
NOTCH2NLA, NR4A2, NR4A3, NRN1, NSG1, NTRK2, NUDT4, OGA, OLFML3, OXSR1, PAPSS1, PAX2, PAX6, PCYOX1, PDCD2, PDGFD, PDP1, PDZRN3, PEG10, PFKFB3, PFKL, PFN2, PHLDA2, PHYH, PIR,
PLAAT3, PLAAT4, PLAT, PLBD1, PLCB1, PLEKHA5, PLK1, PLP1, POLR2I, PRKAR2B, PRPSAP1, PRR7, PSMB6, PTGDS, PTN, PTP4A1, PTPRN2, PTTG1IP, PXDN, PYCARD, PYROXD1, RAB4A, RAD23B, RBM47, RCBTB1,
RECQL, RGS1, RGS2, RHOB, RHOBTB3, RIOK3, RNASE2, RNASE3, RNASE4, RND3, RNF167, RPS4Y1, RPS6KA2, RRAGD, RREB1, RUNX1T1, RUNX3, S100A10, S100A8, S100A9, S100P, SCGB2A2, SCN3A, SDC4, SEC22B,
SEL1L3, SELENOP, SELL, SEPTIN2, SERP1, SFRP1, SFTPA2, SFTPB, SFTPC, SFTPD, SHOX2, SLAMF1, SLC15A2, SLC24A3, SLC5A3, SLCO4A1, SLIT1, SLPI, SNCA, SNHG14, SNRPB, SORBS2, SORL1, SPRED2, SPRR3,
SRSF1, SRSF2, SRSF6, ST3GAL5, STAR, STC1, STEAP1, STOM, SYNE3, TARBP1, TARS1, TCEAL2, TCF7L2, TCTA, TDP2, TFAP2A, TFAP2B, TFAP2C, TFPI2, TGFB1, TIAM1, TIMP3, TLN1, TM2D1, TM4SF1,
TM9SF3, TMEM164, TMEM47, TMPRSS3, TNC, TNFAIP3, TNFAIP8, TNFRSF1B, TNFSF13, TNIP1, TNKS2, TNS1, TPM2, TPSAB1, TPSB2, TRIM9, TSC22D2, TSC22D3, TSPAN4, TSPAN8, TSPYL5, TTC3, TUBA4A, TUBB2A, TUBG1,
TUSC3, TXNIP, TYROBP, TYRP1, UBE2G2, UBE2J1, UFM1, USO1, VANGL1, VCAN, VPS28, VSNL1, WAPL, XIST, ZBTB20, ZNF281, ZNF580, ZNF589, ZW10
